# Regulators of antibody-dependent cellular phagocytosis of APMAP-KO cancer cells in J774, Exposure to APMAP-KO cancer cells

Organism: Mus musculus
Source: BioGRID ORCS
Library: Bassik Mouse CRISPR Knockout Library (CRISPRn, knockout, Cas9)
Format: Pool, phenotype screen
Genes scored: 22893
Analysis: CasTLE
Study: Kamber RA (2021), PMID 34497417

KO of hit genes with a negative castle effect results in decreased phagocytosis of APMAP-KO cancer cells|KO of hit genes with a positive castle effect results in increased phagocytosis of APMAP-KO cancer cells

Hits (38):
- Fermt3 (fermitin family member 3): CERES score 174
- Itgb2 (integrin beta 2): CERES score 154
- Tln1 (talin 1): CERES score 69
- Nckap1l (NCK associated protein 1 like): CERES score 68.5
- Hsp90b1 (heat shock protein 90, beta (Grp94), member 1): CERES score 66.5
- Wasf2 (WASP family, member 2): CERES score 64.9
- Otud5 (OTU domain containing 5): CERES score 60.7
- Brk1 (BRICK1, SCAR/WAVE actin-nucleating complex subunit): CERES score 58.2
- Gpr84 (G protein-coupled receptor 84): CERES score 57.9
- Itgam (integrin alpha M): CERES score 52.2
- Cnot2 (CCR4-NOT transcription complex, subunit 2): CERES score 42.4
- Arpc4 (actin related protein 2/3 complex, subunit 4): CERES score 41.4
- Mesd (mesoderm development LRP chaperone): CERES score 37.8
- Pclaf (PCNA clamp associated factor): CERES score 35.4
- Rit1 (Ras-like without CAAX 1): CERES score 34.7
- Rab5c (RAB5C, member RAS oncogene family): CERES score 33.7
- Arpc1b (actin related protein 2/3 complex, subunit 1B): CERES score 32.1
- Acbd7 (acyl-Coenzyme A binding domain containing 7): CERES score 31.7
- Ubr5 (ubiquitin protein ligase E3 component n-recognin 5): CERES score 31.1
- Eif3m (eukaryotic translation initiation factor 3, subunit M): CERES score 30.9
- U2af2 (U2 small nuclear ribonucleoprotein auxiliary factor (U2AF) 2): CERES score 30.6
- Pcgf3 (polycomb group ring finger 3): CERES score 30.5
- Cs (citrate synthase): CERES score 28.3
- Ppil2 (peptidylprolyl isomerase (cyclophilin)-like 2): CERES score 27.7
- Copg1 (coatomer protein complex, subunit gamma 1): CERES score 27.6
- Rhox6 (reproductive homeobox 6): CERES score 27.5
- Serbp1 (serpine1 mRNA binding protein 1): CERES score 27.5
- Snx10 (sorting nexin 10): CERES score 27
- Memo1 (mediator of cell motility 1): CERES score 26.8
- Commd2 (COMM domain containing 2): CERES score 26.8
- Chd8 (chromodomain helicase DNA binding protein 8): CERES score 25.3
- Med13 (mediator complex subunit 13): CERES score 25.3
- Actr2 (actin related protein 2): CERES score 25.3
- Rnf8 (ring finger protein 8): CERES score 24.4
- Trim2 (tripartite motif-containing 2): CERES score 24.2
- Dek (DEK proto-oncogene): CERES score 24.1
- Mapk14 (mitogen-activated protein kinase 14): CERES score 23.9
- Abi1 (abl interactor 1): CERES score 23.4

Cells: J774 (macrophage)
Setup: Other, 72 Hours, Exposure to APMAP-KO cancer cells
Phenotype: phagocytosis
